# thiethylperazine-5756

Organism: Homo sapiens
Source: Harmonizome dataset CMAP Signatures of Differentially Expressed Genes for Small Molecules
Set type: small molecule perturbation
Association: gene-small molecule associations by differential expression of gene following small molecule perturbation
Measurement: gene expression by microarray

Increased expression (100):
AAGAB, ADAMTS1, ALDOB, ANG, APBB1, ARHGAP28, BMP5, CA5B, CCL27, CCNA1, CCPG1, CD55, CHAC1, CNPY4, COL7A1, CXCR4, DDIT3, DDIT4, DDO, DMBT1, DNAJB12, DNAJB9, DNAJC4, DOC2A, DPY19L1P1,
DSTYK, EFNA3, ELOVL5, EPS8L1, FBXL18, FBXO4, GK3, HIVEP3, HOOK1, IKZF1, IL1RN, IL36G, IL6ST, INSIG1, IRF2BP1, ITGA2, ITGA2B, JHY, KCTD14, LAMA4, LENEP, MAN2A2, MOCS1, MST1, MTMR8,
MUC3B, NDRG1, NF1, NPC1, NPTX1, NR2E3, NUPR1, NYX, OVOL1, PBXIP1, PCOTH, PDE4D, PGGHG, PKNOX2, PRAF2, PRKAR2B, PTGDS, PTGS2, PTPN21, PTPRR, RAB11FIP3, RELB, RGS12, RIMS3, RNF43,
RPL10, RPP25, S100A11, S100A5, SARM1, SARS2, SEC14L4, SKP2, SLC2A1, SLC6A6, SMPD2, SQSTM1, SRF, SRGAP3, SYT1, TAGLN3, TENT5C, TFR2, THRB, TRA, UBXN1, UPK3B, USP27X, ZER1, ZNF280B

Decreased expression (98):
ACBD4 ACTR3B ACTR8 ANOS1 ANP32A-IT1 ANXA10 APOLD1 ASAP1-IT1 ASB13 ATG16L1 BDH1 BEX1 C1QTNF3 CA8 CDK3 CLUHP3 COBL DENND2D DEPTOR DHX35 EPHX2 ERCC2 ERN2 FAM120C FAM184A
FARP2 FBRS FBXO2 GALK1 GDPD3 GLS2 GPRASP3 GRB7 GRPR GSTCD H2AC14 HOXC10 HOXC13 HSF2BP IL12A ITK KCNMB4 KRT31 KRT4 KRT9 LIMS2 LRP3 LRRC37A3 LRRC61 LYPD1
LYPD3 MAGEB2 MBTPS2 MCTP2 MDFI MFSD6 MILR1 MOXD1 MRM1 MYBBP1A NDP NFKBIL1 NOL12 NPHS2 NPM3 OR12D2 P3H2 PAN2 PENK PLXNA3 PRAMEF11 RAB3A RIBC2 ROM1 S100A3
SH2D2A SH3BGR SLC46A3 STAG3 SUZ12P1 TAOK1 TECPR2 THBS3 TMEM53 TRIM25 TRMT2A TRPM4 UAP1L1 ZBTB39 ZFHX2 ZNF137P ZNF239 ZNF358 ZNF415 ZNF428 ZNF74 ZNF8 ZNF862
